Organism: Homo sapiens
Source: Enrichr library RummaGEO DrugPerturbations 2025
Set type: genes differentially expressed after treatment with a drug or compound
Resource: https://rummageo.com/

Up-regulated or higher (1134):
STARD10, HYCC1, LMBRD2, RRM2B, GTF2I, FKBP9, APOBEC3G, KHDRBS3, VAPA, BHLHE41, SVIP, RRAD, ABLIM3, ZFY, PRDM16, UMAD1, KRT78, RAB15, FAM8A1, AZGP1, PPP2R5E, PTPRM, EID1, ABCC3, EIF4G2,
SEMA3D, PODXL, CASP1, AOX1, ABCD3, HOPX, TFCP2L1, AKR1B1, CYBRD1, DAAM1, SPAM1, SYT9, PDZD2, CREB3L2, WNK1, CD46, GPR160, BCAM, YTHDC2, NIPSNAP2, EIF4E3, PRKCH, POF1B, COX11, GSPT2,
ST3GAL5, SLCO4C1, RNF225, PTGER2, SEL1L, PLAAT5, DPP4, NIN, DRAM1, FOXN3, SLC38A4, CNDP2, TC2N, CPLX1, CCNI, CRYZ, B3GNT7, KCNN2, MALL, GNAI1, ST6GAL1, CIMAP3, HHIPL2, TOGARAM1, HNRNPC,
USP11, DTX4, LTK, LRP12, TMEM64, NEIL2, RASSF3, WDR91, SEPTIN2, CUX1, MUC15, NFIB, ARRDC3, SCRN1, DCTN6, RAPGEF5, COMMD10, SMN1, LPCAT3, NPC1, PLAAT4, SAP30L, RETREG1, OSMR, EPAS1,
ITGB4, GPD1L, HIP1, NINJ2, TRIM54, LGALSL, S100A4, ATP2A2, SERPINF2, ARMC7, TM7SF2, MOAP1, ARHGAP32, FREM1, CREBL2, GALNT14, PSG11, AGR2, ATP6V1B2, CYP4V2, ITGA9, ERN2, GUCY2D, RASGEF1A, MEGF6,
MTRR, LIMCH1, TMEM263, FA2H, CPEB4, SNAPC1, MSLN, TTC8, IL6R, OLFM2, CHMP7, IFT46, STEAP4, GK, THSD7A, ADI1, DOCK9, PCDHB2, PPP1R13B, PCP4L1, SPRING1, CYSTM1, FAHD2A, MTHFD1, FES,
RGS17, CLDN10, SARM1, SECISBP2L, MAPRE2, ARHGAP44, RELCH, NALF2, KBTBD11, PCDHB11, ENPP3, HPSE, NCOR1, AP5M1, PRR29, TPPP, TXNDC17, SH2D4A, DMTN, DSEL, KDM5D, SPTB, MDM2, CFI, TOB1,
LPIN2, SLC4A4, MCC, DCAKD, STING1, JKAMP, FSTL4, IGFBP1, CREB3L1, ASPH, NKX2-8, MELTF, C2CD5, KLHDC7A, MYO1G, LRRC61, OGFRL1, HELT, REEP2, TMEM150A, DUSP7, BNIP3L, MYO10, CCAR2, MBNL2,
TLE4, RTL8B, TMT1A, CDC50B, MAP4K5, IRX6, LTBP1, CFB, SYT17, TNKS, PSG6, ACP5, CYP24A1, DDR2, RPS29, PRAF2, PRODH, FERMT2, EFS, FBXO34, MCF2L, GOLPH3, RTN4RL2, LAPTM4B, CDC42BPB,
RTF1, SYK, PRKCA, TACR2, SPPL3, VIM, PRKAR2B, BTG2, SEMA5A, DHRS7, EXOC3, AS3MT, VPS41, CYP4X1, DDO, CAPZA2, LANCL2, SPTBN2, ARHGAP9, SESN3, PTPRJ, FAM20A, RPS6KA3, ACSL3, AK3,
NYNRIN, GALC, PAPSS2, KRTCAP3, ZC3HAV1L, ZDHHC11, RPAP3, SDR16C5, DUOXA1, KIF13B, CAMK1D, SRPRA, WWC3, UNC13D, MARCHF6, NSUN2, TRO, MNAT1, LONP1, LSM5, PNKD, MSI2, NATD1, GSR, PDE7A,
USP9Y, SPATA6, IKZF3, CEACAM6, SAV1, MYH10, NEXMIF, CYP2U1, SOX6, FBXO25, RASL10B, PHLDB1, ACAA2, FBP1, COL21A1, NNT, FAM120AOS, PELI2, DOCK5, SDK1, CEACAM1, LPCAT1, ZNF622, TNS2, LONRF1,
SHC3, SMAD4, CADM4, TXNL4A, CALM1, AKAP5, WIPI2, MAP1LC3A, HIPK3, TMTC1, BCO1, ST6GALNAC3, B3GNT9, ESCO1, KCTD12, TLCD5, SLC6A3, PLLP, MAPT, FUT8, CFAP90, BUB1B-PAK6, TDRD10, C17orf107, C16orf89,
SNTB1, CDKL5, OXCT1, RSBN1L, TNFSF13, MTURN, SLC15A2, SARAF, CDR2L, TXNDC16, PNMA6A, ASRGL1, FBXW4, ZNF215, UBE2D4, RAB5B, PPP2CB, KDSR, DHRS3, RERG, MYO1B, ZC3H14, PPP1R3B, STYX, ISYNA1,
H2AZ2, F13A1, PCSK9, FAM149A, USP28, QPRT, MRPS30, MUC1, IFNGR1, HKDC1, PIP4K2B, PPFIBP2, FUZ, TRABD2B, SPAG1, RCOR1, CERKL, ZNF704, ALDH2, SLC1A1, GALNT6, ARHGAP35, PLAT, ANKH, PPP2R5C,
USP51, GSTM1, POC1B-GALNT4, XDH, LDHD, S100A14, MAP3K5, SRP54, BCL11B, SPRED1, RAP2A, TMEM248, CLN3, KCNJ15, DUOX1, DUOX2, DNALI1, TCEA3, TNXB, CPLANE1, VSTM2L, CNIH1, CTSB, ABCA12, TRIP6,
TBC1D9, FYRD1, SIGLEC15, PTCHD4, DPP10, ABTB2, DDB2, UTY, CCDC88A, ADIRF, DRC11, RPL36AL, NAPEPLD, PLD5, CYREN, ENO2, C9orf152, PIP4K2A, PITPNM3, FNDC4, PREX2, DNPEP, PRG2, AMN, SETBP1,
C1orf21, PODN, HS3ST3A1, CMBL, FBXL20, BMP3, ATG14, SFTA2, GLB1L2, PRKAB1, CALD1, ZNF385B, KTN1, USP44, SCO2, PDSS2, CCZ1B, ADAMTS17, AHCYL2, MAGED1, CEACAM5, SNX25, STS, CD2AP, PGAP4,
PLEKHG4B, KLHL32, NEDD4L, PDK4, SETD3, ATOH8, TUB, MOCS1, AGPAT3, SLC44A4, SFTPB, ST8SIA4, SCNN1G, PNMA8A, PRR15L, OGDH, SUB1, MINDY4, RHOU, DLC1, DNAJC21, ADGRF5, DOK5, AREG, CCND2,
PBX1, MED31, COQ7, FOXP2, ATP5MJ, MMP14, RBPMS, ERICH5, UBFD1, DEGS2, PRKAA1, VEZF1, RAB38, NUDT4, KCNH8, LY6D, HAS3, CEP72, B3GNT8, STOM, GPR156, ZBTB35, LEPROTL1, ALPK3, MTPN,
ADGRG2, GOLM2, COL4A4, CLDN12, STK17A, GPR153, SEMA4A, DPYSL2, C3, SH3RF3, TUSC1, ALDH7A1, NAA30, ATP5F1A, IRAK1BP1, TENT5C, CASD1, YAP1, TENT4A, TP53I11, FAM221A, TMEM50B, XK, VPS26B, TLE5,
SLFN13, ZNF597, ADGRA2, ASIC1, TLE2, PAPOLA, NUP58, GPX7, GMFB, TNFSF9, NPY1R, ZBTB44, PNMA2, SBK1, FBXL7, RPL17-C18orf32, GLCCI1, REEP5, STRADB, FZD1, HNF1B, MTUS1, SHE, MIMS2, XAGE1A,
GPR173, TMEM260, CEBPA, ATP11A, ISCU, FAM174B, ATP9B, CCDC25, CLPTM1L, PTGR3, LAMP3, FAM246C, USP39, DDHD1, DISP2, FTL, ZBED3, IVL, NDNF, SORL1, B3GNT6, APLP2, NRDE2, HOMER2, MLPH,
NR3C1, KCNB1, ARMC10, KITLG, ACSS3, H3-3B, TNFRSF10C, FAM3B, SLC39A8, WASL, SMARCE1, CD200, EPB41L4A, SC5D, TRIM4, NECTIN1, FARP1, AGR3, MAOA, MYO5A, LRRK2, IFITM2, THYN1, MYEF2, SLC9D1,
DDX3Y, CEACAM4, KIAA0586, SMAD9, PTK2B, EGF, TACC2, HSD17B6, ZDHHC21, ICAM4, EFEMP1, TSPAN12, FAM117B, SIAE, EIF2AK1, GLI3, RNF181, SVIL, MTARC1, MICAL2, LGALS3, CYP1B1, PCDHA4, LLGL2, GCG,
ZBTB25, PCM1, MTMR3, CAMK2N2, ARID4A, SLC2A13, RICTOR, ERMP1, PCDHB7, EI24, LMBR1, LRRC31, NPM2, WASHC2C, ZMAT3, CLTRN, CNOT7, ACSL1, CPEB1, GSTK1, PITX1, DDHD2, TMPRSS4, FN1, PAG1,
CDH19, FZD9, DDAH1, LAPTM4A, MARCHF2, COL8A1, SLCO1B3, MCTP2, FAM167A, FOXQ1, TPGS2, GAS2L2, PHF10, LDHB, HPN, ALOX15B, GYG2, CD109, DGKD, SPDEF, SYPL1, TMBIM4, MFSD2A, PIK3C3, MAFB,
ARPP19, CYTH3, CNTLN, SHISA2, KCNIP3, TMEM170B, SLC40A1, TDRP, NIPA1, RIMKLA, CYP27B1, RNF144A, NFE2L3, GATAD1, SMIM19, MID1IP1, GDE1, ERBB2, CYFIP2, JPH1, SPATA18, MLEC, HLF, SLC34A2, CADPS2,
CAPN9, PLPBP, RAI2, TRIM6-TRIM34, WRN, BRIX1, ANTXR1, SLC12A7, CASP4, TMEM139, RORB, SLTM, BLVRA, HTR3A, SALL2, GALNT10, ZDHHC4, BLMH, ZFAND5, CHORDC1, ANKMY2, NTPCR, BEX5, ACSM3, SOD3,
SASH1, CS, ABCA3, SLC9A3, TP63, HIF1A, NRG1, CTSC, MTMR12, HNMT, APBB1, FMNL3, MFSD6, PLA2G4E, BACE1, NUDT17, SLC43A3, KLHDC2, GGT6, TRIM58, CGRRF1, NUDCD3, CCDC88C, ARMCX2, PON3,
IL37, ICE1, PCOLCE, CAVIN3, PPP1R1B, POU2AF3, ZBTB7C, SYNE1, RARRES2, HSD17B4, SLC7A4, LIFR, TM7SF3, ATP6V0E2, FOXA2, SLC36A4, ITPKA, AVL9, IMPA2, MDGA1, WDR89, EPHX1, SKAP2, FOLR2, ANKRD65,
MATN2, RNF19A, PTPN13, GFPT1, ARHGEF38, HPGD, CUEDC1, EIF5, AQR, NFIA, FN3K, DLX4, GAREM1, CHST6, CEACAM21, SMAD2, SEC14L6, SFTPD, NLRP2, PARD6A, GNPNAT1, PIAS2, CYB5A, AP2A2, CABLES1,
SLC6A14, MSRA, VEPH1, MPZL2, RMC1, KLF5, EPPK1, LIX1L, TSHZ1, SNX13, DLL4, ADGRF1, RHOBTB2, DLAT, SLC16A5, TPT1, ERV3-1, STK17B, IL20RB, NRP2, MAD1L1, ST6GALNAC1, LGR4, ICA1, FCGRT,
TM9SF2, ROCK1, SLAIN1, PJA2, ARHGEF37, CYP2B6, LRATD2, HSPA4L, NPNT, MED10, TXNL1, PPM1A, ZBTB1, GALNT1, C1R, NIPAL4, TTC33, ANKIB1, ETV1, PLXNA2, BRD9, CCDC127, SYTL2, SORBS3, MMP28,
PLTP, ERLEC1, NAPSA, RPS25, PCCA, CITED2, MYO5C, HVCN1, PPP1R9A, SLC60A1, WDR70, AHR, BCL7A, CORO2A, HDAC9, USP13, NADK2, LMTK2, ATOSA, ANO5, PERP, CCDC85A, S1PR3, MAX, IL31RA,
SMCO4, DEPTOR, DTX3, PNMA3, SEL1L3, FBN1, SAMD5, YBX2, JCAD, DNAH2, COL17A1, ANKRD29, LRP6, ICAM1, ALDH1A3, PIKFYVE, MPZL1, TMC5, FMN1, UCHL1, VKORC1L1, HIBADH, DNAH11, IKBKB, SIM2,
TNFRSF11A, ZNF711, FNIP2, ALDH1L2, MUC21, ARNT2, AKT1, CCNG1, CR2, LRATD1, COL1A2, RDH10, CDKL2, EFR3B, WWC2, ACE, C1GALT1, TP53INP1, GDF15, ARV1, RPRD1A, TBL1Y, SLC25A23, BOK, KIF13A,
MLLT3, SHTN1, NAMPT, DYNLL2, COL4A3, SNAPC3, SDHA, LTBP3, ACOX1, TMEM140, SLC48A1, ASAP3, TRAPPC8, FRY, FKBP3, ARHGAP20, UGT8, CAMK2D, KISS1R, DGLUCY, LGMN, CARMIL1, STMP1, SERPINB9, TTC28,
ARHGEF12, ZNF24, GMPR2, DPY19L1, ALG9, TSPAN13, EVL, NXF3, HMBOX1, PRDM5, FMOD, NUPR1, CAPN8, INKA2, TRMT5, SEMA4G, TSLP, FDFT1, ANO7, INPP5D, TRIM29, AQP5, TMEM45B, ARHGAP42, RAI14,
PTGFR, TAPT1, LRP3, EFCC1, EDA2R, CLIC6, TMEM243, CASK, PCDHGB5, TANC1, ANKRD6, AHNAK2, PSMA3, GLDN, RND2, PLAAT3, VPS35L, MAN1A1, AMOT, ZFYVE21, PLIN4, CDC25B, CFTR, INPP5B, EPHX3,
PLCB4, SRI, PTPRD, PSMC6, BTC, TRIM24, PCDHB9, SMOX, KCNK5, INSR, GSTT1, ITM2B, SLC22A3, PEG10, METTL27, SLC5A7, ALDH6A1, NBPF1, OTULINL, EXOC5, HABP2, RPS6, TMX1, ATP13A4, TMEM41B,
RAB17, TIMP3, PAIP1, RTRAF, PPP4R3A, BCAP29, AMACR, DHRSX, TMBIM6, EVX1, SOAT1, SGPP1, SCNN1B, RBM10, ESPNL, C18orf32, FGF13, LIMD1, SDC1, PRKCQ, SPEF2, HMGB1, CXCL17, NT5C3B, VPS37A,
ZNF727, KCNK17, CH25H, GLS2, MTERF4, TNS1, PCBP2, FXYD3, AJUBA, DENND4C, MGST1, DUSP4, SELENOP, GAB2, FOXJ1, PLIN2, COG5, PDE3B, RGMA, ELP3, SATB1, SEC23A, MFSD6L, ALOX5, CHURC1-FNTB,
FAM177A1, ZSCAN5B, DAAM2, SPATA7, COBL, FUCA1, KCTD14, RPS6KA2, ASAH1, ACAD8, IVD, TSPAN10, KANK1, GRIN3B, LTA4H, ABCC6, ACOXL, SQOR, SELENON, ZDHHC2, SHH, DENND5A, VPS37D, MGLL, SESN1,
C1QTNF5, ZSWIM5, ADGRD1, PDZK1IP1, FAM184A, PCNX4, TRAPPC6B, MPRIP, ACVR1B, NR2E1, TBC1D3K, ZNF277, PLCH1, PDCD6, DNAJC12, PPP1R12B, TMSB4Y, PLD6, RAB42, RTN1, GSTP1, CYP51A1, ACSL5, KIAA0753, GDF11,
GNAL, GNA14, KIAA1217, KCTD9, MAPK1IP1L, PLEKHG7, UNC13B, PDE4A, PGBDF

Down-regulated or lower (1322):
AAGAB, AARS1, AATF, ABAT, ABCA2, ABCC1, ABCC4, ABITRAM, ABL1, ABO, ABRAXAS2, ACAA1, ACP7, ACSL4, ACTG1, ACTN1, ACTR1A, ACTR2, ACTR3, ADA, ADAM10, ADAM17, ADAM19, ADAM8, ADAMTS9,
ADAT1, ADGRG6, ADM, ADM2, ADPGK, ADRA1D, AGTPBP1, AIF1L, AIFM1, AIFM2, AIM2, AIMP1, AJM1, AK8, AKNA, AKR1E2, ALAD, ALDH1B1, AMER1, AMMECR1, ANAPC2, ANGPT4, ANKLE2, ANKRD11, ANKRD36B,
ANO1, ANP32A, ANXA2, AOAH, AP1S3, AP3M1, APBB2, APMAP, APOBEC3B, APOD, APOL1, APOL2, APOL6, ARHGAP31, ARHGEF26, ARHGEF9, ARID3A, ARID3B, ARID5B, ARIH1, ARL4C, ARLN, ARPC4-TTLL3, ARPC5, ARPC5L,
ARSJ, ASB6, ASS1, ATF4, ATF6B, ATG7, ATL1, ATOX1, ATP2B4, ATP6AP1, ATP6V1G1, ATRIP, ATRN, ATXN1L, AXIN2, AXL, B3GALT9, B3GAT3, B3GNT2, B4GALNT1, B4GALNT3, B4GALNT4, B4GALT1, B4GALT5, BABAM2,
BACH2, BAG3, BASP1, BCAR1, BCAR3, BCAT1, BCCIP, BCL2A1, BCL2L13, BCL9, BCS1L, BDNF, BEND4, BHLHE40, BICD2, BLOC1S4, BLZF1, BMP5, BNIP2, BRD1, BRD3, BRD3OS, BRK1, BRWD3, BSPRY,
BUB3, C12orf75, C1GALT1C1, C1orf216, C1QTNF6, C2CD4C, C4orf33, C6orf15, C9orf78, CACNA1H, CACUL1, CADM1, CALB2, CALM2, CAMK2N1, CAMSAP1, CAMSAP2, CANT1, CARD10, CARD14, CARMIL2, CASP7, CBFB, CBX6, CCDC125,
CCDC50, CCDC69, CCDC80, CCHCR1, CCNF, CCR1, CD24, CD274, CD276, CDAN1, CDC26, CDC42SE1, CDCP1, CDH11, CDH15, CDK15, CDK5R1, CDK5R2, CDK5RAP2, CDR2, CDV3, CDYL2, CELSR1, CERK, CFH,
CHMP1A, CHST11, CHST15, CHST7, CHSY3, CHTF18, CITED4, CIZ1, CLDN9, CLDND1, CLIC5, CLK3, CLN6, CLPX, CLSTN1, CMC4, CMTM7, CMTR2, CNRIP1, CNTNAP1, CNTRL, COCH, COL18A1, COL5A2, COL6A1,
COL6A2, COLGALT1, COMMD2, COMMD4, COQ4, CORO1A, CORO1C, CORO2B, COX7B, CPNE1, CPT1A, CPT1C, CRABP1, CRABP2, CRYBG2, CSK, CSNK2A2, CSRNP1, CSRP1, CST7, CSTF2, CSTF2T, CTBP2, CTDSPL2, CTHRC1,
CTNNB1, CTPS1, CTSV, CUL4B, CUTC, CX3CL1, CXCL11, CXCL9, CYB561D1, CYB5R1, CYRIB, DAG1, DAPP1, DCAF16, DCBLD2, DCTD, DDIT4, DDX56, DDX60, DEDD, DENND4A, DEPDC5, DFFA, DGCR8, DHX38,
DIAPH2, DIP2A, DISC1, DKC1, DKK1, DLX6, DNAAF9, DNAH3, DNAJA4, DNAJB11, DNAJC15, DNASE1, DNM1, DNTTIP1, DOCK1, DOCK10, DOCK11, DOK7, DOLK, DOLPP1, DONSON, DPH3, DPH7, DPM2, DPYSL3,
DRC4, DSC3, DSTN, DTWD1, DTX3L, DUSP10, DUSP13A, DUSP5, DVL3, DYSF, E2F4, EAF1, ECE1, ECPAS, EDC3, EDC4, EDIL3, EDRF1, EEF1A2, EEIG1, EFHD2, EGR1, EHD1, EHD4, EHMT1,
EIF2AK2, EIF2AK4, EIF2B5, EIF2S2, EIF3A, EIF3D, EIF3J, ELAVL2, ELF4, ELFN2, ELL2, ELMO2, ELOVL4, ELOVL6, EMC1, EMD, ENC1, ENG, ENOX2, ENPP2, ENTPD6, ENTPD7, ENTR1, ENTREP1, EOLA2,
EPB41L2, EPB41L4B, EPHB3, EPRS1, ERAP1, ERBIN, ERP44, ERRFI1, ERVMER34-1, ESF1, ETNK2, ETS1, EVA1A, EWSR1, EXOSC2, EXOSC9, EZR, F11R, F2RL1, FABP5, FAHD1, FAM110A, FAM114A2, FAM171B, FAM199X,
FAM219B, FAM43A, FAM50A, FAM53B, FAM81A, FANCA, FANCD2, FBLN1, FBLN2, FBXL16, FBXL8, FBXW5, FEM1B, FER1L6, FGF18, FHL2, FKBP10, FKBP14, FKBP15, FKBP1A, FKBP5, FKTN, FLNA, FLNC, FLRT2,
FMNL1, FMR1, FNBP1, FNDC3B, FOSL1, FOXB1, FOXD1, FOXL2, FOXP1, FPGS, FPR1, FSAF1, FSCN1, FUBP3, FUOM, FXYD5, FYCO1, FYTTD1, FZD9, GABRB3, GALP, GAPVD1, GART, GAS6, GATA2,
GBA1, GBGT1, GBP1, GBP2, GBP4, GBP6, GDI1, GFI1, GFOD1, GGT5, GID8, GJD3, GLB1, GLCE, GLDC, GLIPR1, GLRX3, GLT8D1, GMNN, GMPS, GNAI2, GNG4, GOLGA1, GOLGA2, GPAT3,
GPR107, GPR137B, GPR176, GPR87, GPRIN1, GPSM1, GPX3, GRID1, GRIN2D, GRPEL1, GSG1L, GSTO1, GTF3C4, GTF3C5, GTPBP1, GXYLT2, GYG1, GZF1, H2AC19, H2AC4, H2AC7, H2BC21, H2BC4, H2BC9, H3C7,
HAPLN3, HAUS2, HCAR1, HCLS1, HCN2, HDAC8, HEG1, HERC5, HEXA, HEXB, HHLA2, HIF1AN, HIP1R, HIVEP3, HLA-A, HLA-B, HLA-C, HLA-DQB2, HLA-F, HMG20A, HMGA2, HMGN1, HMGN5, HMOX2, HNRNPH2,
HOMER2, HOXA1, HOXA3, HOXB3, HOXB4, HOXB5, HOXB6, HOXB7, HOXB8, HOXB9, HOXD4, HOXD8, HSDL1, HSPA12B, HSPA13, HSPA1A, HSPA2, HSPA5, HSPG2, HTR7, HTRA3, ICE2, ICOSLG, IDH3B, IDS,
IER2, IER3, IER5L, IFFO2, IFI44, IFIT1, IFIT3, IFIT5, IFT27, IGDCC4, IGF2, IGF2BP1, IGF2BP2, IGF2BP3, IKBKG, IKZF1, IL10RB, IL13RA1, IL1RAP, IL22RA1, IL27RA, IL4R, IL7R, ILDR2, INHBA,
INHBB, INIP, INPP4B, INPP5F, INTS14, INTS6L, IP6K1, IP6K2, IQCB1, IQSEC1, IRAG1, IRAK1, IREB2, IRF6, IRF7, IRF9, IRS1, ISG20L2, ITCH, ITGA5, ITGAX, ITGB2, ITPA, JAG1, JARID2,
JOSD1, JPT2, KAT14, KCNF1, KCNK6, KCNS3, KCTD5, KDM5B, KIAA0232, KIF12, KIF20B, KIF21B, KIF3C, KIRREL1, KIZ, KLF7, KLF9, KLHL36, KLK10, KLK5, KLK6, KPNA2, KRT19, KRT81, KRTAP2-3,
KRTAP3-1, KRTAP4-9, L1CAM, LACTB, LAMA5, LAMB1, LAMC1, LAMP2, LAP3, LARP1, LAS1L, LASP1, LAYN, LCOR, LEPROT, LETM1, LHX1, LHX6, LIF, LIPG, LMCD1, LMNA, LMNB2, LOC102724428, LOC102724560,
LONP1, LOXL2, LPAR1, LRIF1, LRP12, LRP8, LRRC10B, LRRC57, LRRC8A, LRRN1, LRRTM1, LRSAM1, LUZP1, LY6K, LYAR, MACC1, MAF, MAGI1, MAJIN, MAMDC2, MAML1, MAN1B1, MANF, MAP2K1, MAP4,
MAP4K3, MAP7D1, MAPKAP1, MAPKAPK2, MAPRE1, MAPRE3, MARCKS, MAVS, MB21D2, MCL1, MCM8, MCMBP, MCTS1, MDC1, MEAK7, MECP2, MED22, MED27, MEPE, METRN, METTL13, MFAP2, MFGE8, MFSD1, MGA,
MGAT5B, MGME1, MGMT, MGST3, MICAL3, MICOS10-NBL1, MIDEAS, MIGA2, MIS12, MKKS, MKNK1, MLKL, MMP17, MMP7, MMP9, MOB3C, MORF4L1, MORF4L2, MORN4, MPP2, MPZ, MRFAP1, MRFAP1L1, MRPL24, MRPL41,
MRPS2, MRPS6, MRRF, MSTO1, MSX1, MT2A, MTMR14, MTX3, MUC13, MX1, MX2, MYD88, MYH9, MYL9, MYO15B, MYO1E, MYO3B, N4BP1, N4BP3, NAA10, NAA35, NABP1, NACC2, NAV1, NAV3,
NCS1, NCSTN, NDOR1, NDRG4, NDST1, NDUFA8, NDUFAF5, NDUFV3, NECTIN4, NEDD4, NEK6, NELFB, NELFCD, NETO2, NGEF, NHSL2, NID1, NIT2, NKRF, NKX3-2, NLRC5, NLRP1, NME7, NOCT, NOL9,
NOLC1, NOMO1, NONO, NOP16, NOP56, NOTCH1, NPDC1, NPTX1, NPTXR, NRBF2, NRCAM, NRIP3, NRSN2, NSFL1C, NTMT1, NTN1, NUDT2, NUP188, NUP214, NUP62CL, OAS2, OCIAD2, OCRL, OGFOD1, OLFML2A,
OPHN1, OR2I1, OR3A1, OR3A2, OSR2, OSTF1, OVOL1, OXNAD1, OXSM, P2RX5, PABIR2, PACC1, PACSIN2, PALD1, PALS1, PANX2, PAPLN, PAQR8, PARP6, PARP9, PAXX, PBDC1, PBLD, PBXIP1, PCBP4,
PCDH1, PCDH7, PCDHA12, PCDHGC3, PCED1B, PDCD11, PDCL, PDE2A, PDGFB, PDGFC, PDLIM7, PDZD11, PDZD4, PDZD7, PDZD8, PEA15, PFKM, PFKP, PGM2, PHAF1, PHF6, PHLDA1, PHLDB2, PHYHD1, PI4K2B,
PIEZO1, PIGG, PIGS, PIK3CB, PIM3, PIN4, PITPNB, PJA1, PKM, PKN3, PLA2G15, PLA2G4F, PLAA, PLAGL1, PLCB1, PLCB3, PLEC, PLEKHG2, PLEKHS1, PLK3, PLSCR1, PLXNA1, PMEPA1, PMPCA, PMS1,
PNPLA3, PNPT1, POFUT2, POLE3, POLR1E, POLR3F, POMT1, POPDC3, PPA1, PPARGC1A, PPCDC, PPFIA1, PPIB, PPID, PPIF, PPP1CB, PPP1R14A, PPP1R14C, PPP1R15B, PPP1R18, PPP1R26, PPP2R2D, PPRC1, PPWD1, PRELID3B,
PRKCD, PRMT2IP, PRNP, PROB1, PROS1, PRPF3, PRPF4, PRR14L, PRR15, PRR5L, PRRC2B, PRSS22, PSAT1, PSKH1, PSMA4, PSMB2, PSMB7, PSMB8, PSMD4, PSMD5, PSMD7, PSORS1C1, PTBP3, PTCH1, PTGER4,
PTGES2, PTK7, PTP4A3, PTPDC1, PTPN9, PTPRA, PTTG1IP, PWP2, PWWP2B, PYGB, PYGO2, QKI, QSOX2, R3HCC1L, RAB11A, RAB11FIP1, RAB11FIP5, RAB14, RAB27A, RAB5A, RAB7B, RAB8B, RABGAP1, RABL6, RAC2,
RACK1, RAD23B, RADX, RALB, RALGPS2, RANGAP1, RAP1GAP2, RAP2C, RAPH1, RASA2, RASAL2, RASD1, RASD2, RASEF, RASGRF1, RASSF10, RASSF3, RASSF9, RBFOX3, RBSN, RC3H2, RCAN2, RCC2, RELL1, REXO4,
RFT1, RFX5, RGPD1, RGPD4, RGS10, RGS3, RHBDL2, RIGI, RIN2, RIOX2, RIPK4, RIPOR1, RNASEH2A, RNASEL, RNF111, RNF150, RNF212, RPL36A-HNRNPH2, RPL39, RPL39L, RPL4, RPL9, RPS14, RPS24, RPS6KA4,
RPS6KL1, RRBP1, RRP1B, RSL24D1, RSPO4, RTL8A, RTL8C, RUNX2, RUSC2, RYBP, SAPCD2, SBF2, SCAMP2, SCD5, SCGB1D1, SCLT1, SCUBE3, SDC3, SDC4, SDCBP, SEC14L1, SEC14L2, SEC14L3, SEC16A, SECISBP2,
SEMA3B, SEMA4C, SEMA6B, SEMA7A, SEPSECS, SERINC5, SERPINA2, SERPINB1, SERTAD4, SET, SETD5, SETD6, SETX, SFRP1, SFXN3, SGCA, SH3BGRL2, SH3BP4, SH3BP5, SH3GLB2, SH3PXD2B, SH3RF1, SH3RF2, SHISAL1, SHOX2,
SHQ1, SHROOM4, SIAH2, SIL1, SIN3A, SKIC8, SKIL, SLC10A3, SLC10A7, SLC15A4, SLC16A4, SLC16A6, SLC20A1, SLC23A1, SLC25A18, SLC25A25, SLC25A28, SLC25A43, SLC25A51, SLC26A2, SLC29A3, SLC2A12, SLC2A6, SLC2A8, SLC36A1,
SLC38A3, SLC38A9, SLC3A2, SLC6A20, SLC7A5, SLC7A6, SLC7A8, SLCO2A1, SLCO4A1, SLFN11, SLTM, SLX4, SMAD1, SMAD3, SMARCC1, SMC3, SMG7, SMIM14, SMIM26, SMIM29, SMNDC1, SMOC1, SMU1, SMURF2, SNAI1,
SNAP23, SNCG, SNRPB2, SNRPN, SNUPN, SNX12, SNX18, SOCS3, SOX12, SOX13, SOX9, SPACA9, SPARC, SPATA17, SPATS2L, SPCS3, SPHK1, SPNS1, SPOCD1, SPOCK1, SPOUT1, SRGAP2, SRGAP2B, SRGAP2C, SRP14,
SRPX2, SRXN1, SS18L1, SSBP3, SSH1, ST3GAL2, ST6GALNAC5, STAG2, STC2, STEAP1, STIMATE, STK10, STK35, STK4, STK40, STRBP, STT3B, STXBP6, SUGCT, SULT2B1, SUMO1, SUN1, SUN2, SURF2, SURF6,
SUSD6, SYNGAP1, SYNJ2, SYNM, SYT13, SYT7, TAF1, TAF11, TAF9B, TAGLN3, TANK, TASP1, TATDN1, TATDN2, TBC1D13, TBC1D20, TBC1D2B, TBC1D8B, TBCCD1, TBX20, TBX21, TBXT, TCF25, TDO2, TDRD7,
TELO2, TEP1, TESMIN, TET3, TEX15, TFAP2A, TFAP2C, TFEB, TGFB2, TGFBI, TGIF2, TGM7, THBS1, THEMIS2, THSD1, TICAM1, TIGD7, TIMM8A, TIPARP, TIPIN, TJP2, TLCD3B, TLE1, TLE3, TLN1,
TLR6, TM4SF1, TMC8, TMED3, TMEM107, TMEM185A, TMEM203, TMEM250, TMEM43, TMEM62, TMEM65, TNFAIP2, TNFRSF12A, TNFRSF18, TNFRSF6B, TNFSF10, TNIP2, TNNC1, TNS4, TOMM34, TOP1, TOR1A, TOR1AIP2, TOR1B, TPBG,
TPRN, TRABD2A, TRAF1, TRAF7, TREX1, TRHDE, TRIB3, TRIM32, TRIM38, TRIM8, TRIP4, TRIQK, TRMT10B, TRMT6, TRNT1, TSC1, TSC22D2, TSKU, TSPYL5, TTC13, TTC7A, TTF1, TTPAL, TUBB3, TUBB4B,
TUBB6, TUG1, TUT1, TWNK, TXN2, TYW2, U2AF1, U2SURP, UACA, UAP1L1, UBA3, UBD, UBE2A, UBE2C, UBE2E1, UBE2E2, UBE2G2, UBE2K, UBE2Q2, UBL4A, UBL7, UBN1, UBQLN1, UBQLN2, UCK2,
UGCG, UNKL, UPF3B, URM1, USP20, USP3, USP32, USP53, USP54, USP8, UTP14A, VAMP7, VASN, VAV2, VBP1, VCL, VCP, VEGFC, VGLL3, VGLL4, VHL, VIL1, VPS16, VTCN1, WDR1,
WDR26, WDR31, WDR5, WDR54, WDR73, WDR77, WDR97, WEE1, WIPF1, WNT10A, WNT11, WNT5B, WWTR1, XIAP, XPNPEP1, XRN2, YWHAZ, ZBTB26, ZBTB33, ZBTB34, ZBTB6, ZC3H11A, ZC3H18, ZCCHC3, ZDBF2,
ZDHHC12, ZDHHC23, ZDHHC7, ZDHHC9, ZER1, ZFAND6, ZFP3, ZFP69, ZIC2, ZIK1, ZMYM3, ZMYND19, ZMYND8, ZNF106, ZNF133, ZNF135, ZNF229, ZNF287, ZNF300, ZNF334, ZNF354C, ZNF365, ZNF431, ZNF454, ZNF469,
ZNF471, ZNF486, ZNF501, ZNF502, ZNF503, ZNF512B, ZNF560, ZNF594, ZNF609, ZNF677, ZNF697, ZNF699, ZNF703, ZNF738, ZNF75A, ZNF793, ZNF880, ZNFX1, ZNG1C, ZNRF3, ZWILCH, ZYG11A

Gene list: GSE239844 1 V 9 CRIZOTINIB HUMAN
Study: GSE239844
